Gene list: BRD-K13646352_-666_HEPG2_6.0_h_10.0_um
Species: Homo sapiens
Database: Harmonizome dataset LINCS L1000 CMAP Signatures of Differentially Expressed Genes for Small Molecules
Set type: small molecule perturbation
Association: gene-small molecule associations by differential expression of gene following small molecule perturbation
Measurement: gene expression by L1000 assay

Increased expression (71):
EGR1 CLIC4 SDCBP ARHGEF2 DDIT4 ATF3 THBS1 INHBA SPRED2 TRIB3 PSAT1 IER3 ECM1 ALDH2 LPAR1 MCL1 INPP1 IL6ST IGKV4-1 F2R NIBAN1 JUND KLF2 RAPGEF5 GSN
FAR2 BTG2 EVI2A PCK2 SCNN1A TNFAIP6 GPM6B PHLDA1 MAFF ACTB MTHFD2 BCL3 CDK17 TXNIP CRIP2 SLC7A11 CD9 SERPINE1 CCN2 H2AC6 GRB10 IL32 DUSP5 H1-0 THBD
RHOB ICAM1 MAP7 SLC38A1 CXCL14 VIM NFKBIA ASNS SLC30A1 ZFP36 COL14A1 DACH1 TGFBR2 CEACAM6 AQP3 DUSP6 F2RL1 CDKN1A NR4A1 LGALS1 1060P11.3

Decreased expression (32):
ACTG2, APOB, CADM1, CCND2, CEBPA, COLEC12, CXADR, DMD, DTX4, ERBB4, GOLGA8A, HEBP1, HMOX1, HSPA1A, HSPA8, ITM2A, KRT19, LGALS3, LPCAT1, MCAM, MRPS2, NACC2, P3H2, POSTN, REG1A,
SEMA3C, SKP2, SLC6A14, SNX10, SYBU, WNT5A, ZW10
